# BA-10-WH12_0.1uM

Organism: Homo sapiens
Source: Harmonizome dataset NIBR DRUG-seq U2OS MoA Box Gene Expression Profiles
Set type: drug perturbation
Association: gene-drug perturbation associations by differential expression of gene following drug perturbation
Measurement: gene expression by RNA-seq

Dose=0.1uM, N-[5-(1-methylcyclopropyl)-1H-pyrazol-3-yl]-5-(5,6,7,8-tetrahydropyrido[3,4-d]pyrimidin-4-yloxy)indole-1-carboxamide, VEGFR-2 (FLK-1/KDR) Inhibitors targeting KDR (Novartis, 56970466)

Increased expression (12):
FKBP1A CIB1 UCK2 SERP1 VAPA RPL37 PGP MYL6 NAA10 CDC20 MYL1 RUVBL1

Decreased expression (3):
NFATC1, MAGED1, ZNF280D

Link: https://pubchem.ncbi.nlm.nih.gov/compound/56970466
